# 6hr bucetin

Organism: Rattus norvegicus
Source: Enrichr library TG GATES 2020
Set type: genes differentially expressed in rat or human cells and tissues after a compound
Resource: https://toxico.nibiohn.go.jp/english/

Genes (189):
Mat1a Per2 Cdc73 Zfp799 Ptrhd1 Cc2d2a Cdc20 Hltf Klrg1 Gstt2 Epcam Fzd4 Ceacam1 Itsn1 LOC102546432 Lamc1 Aox1 Nadsyn1 Sds Slc25a23 Mgat2 Tmem97 Pnpla3 C10h5orf15 Stx4
Got1 RT1-Ba Nt5e Parp2 Akr1c3 Myorg Nfia Rdx Echdc1 Rfc3 Ap3s1 Ppdpf Cnot6l Cobl LOC102551991 Cfdp1 Fzr1 Prxl2a Lcmt1 Trib1 Plau Polg2 Dapk2 Dtymk Arl16
Cbx5 Tomm20 Nol8 LOC102550824 Sltm Tmem63b Magi3 Edc3 Sppl2a Bag2 Homer1 Por Krcc1 Arhgap26 Nat8f4 TCPM1 Tjp3 Emcn Hacl1 Sez6 Mettl18 Srxn1 Tat Gtpbp4 Hes6
Rsrp1 Stxbp6 Igg-2a Siva1 Arpin Mrps22 Mad2l1 Tstd3 Kif20a Ezr Zdhhc23 Fdft1 Cpt1a Eeig2 Bmal1 Slc10a2 Zfyve21 Cpt2 Cxcl1 Sirt5 Spata2 Zbtb39 Hacd2 Tfpi Dclre1a
Ube2o Ilf3 Ca3 Zfp612 Nnmt Chpf2 Cd52 Dnm1l Hamp Hdhd3 Mid1ip1 Gpat4 Zfp697 Cgn Rcbtb2 Asap2 Crb3 Cyp7a1 Tmbim7 Ddah1 Aass R3hdm2 Serpinb9 Clcn6 Arhgap42
Cyp1a1 Bpgm Cdkl5 Aspg Stk17b Timm9 GM44505 Ccl24 Tom1l3 Phf6 Slc22a5 Crebl2 Rnpc3 Syngr1 ALDR5 Chfr Ahsp Cyp1a2 Smagp Pabpn1 Ppm1k Mest Onecut2 Fem1b Asf1a
Abhd5 Crym Tent5c Gmfb RPS4L Ehd3 Rt1-ec2 Tcea3 Fmo3 Rnf141 Acly Nploc4 Sri Bmp4 Gins4 Aqp8 Aatf Pgpep1 Ptprf Pold3 Acat1 RT1-Db1 Dctpp1 Fbrsl1 Irak3
Map4k4 Ccnd1 Pou6f1 Nfat5 Wwc1 Khdrbs3 Trub1 Yeats4 Lgals2 Ccn2 Dusp6 Rtp3 Cenpk Scrn2
